# MCF7 DISULFIRAM 10NM 24H

Organism: Homo sapiens
Source: Enrichr library Sciplex Drug Perturbation Signatures 2025
Set type: genes differentially expressed after treatment with a drug or compound
Resource: https://jaspar.elixir.no/

Up-regulated or higher (500):
IP6K2, CMBL, GRHL2, RPS19, FAU, ERC2, UGDH, DLG1, AMMECR1, RBL1, ZNF791, FLNB, EXT1, CBX5, TGOLN2, PRRC2C, HSPA9, CUL4B, PRMT9, MARVELD2, EIF4G1, SNX14, CEP95, EIF1, XBP1,
EEA1, CLTA, ECPAS, H2BC8, ABAT, CRACDL, ARID2, GLG1, CSNK1A1, SMCHD1, PABPC1, ZC3H13, SHANK2, COX8A, RPL11, RPS16, SFXN1, NRAS, CPT1A, ASAP2, ATP5F1E, CCND1, PPIB, PLSCR1, AGR2,
RAB11FIP4, LAPTM4A, STAU1, ABCE1, DNMT1, WDFY1, EPC1, PRKAR2A, ARID1A, ANKRD11, AVL9, RPS14, CALM1, BSG, DHX15, WRN, USP1, RPS24, ITCH, KIF3B, RIMS2, EP400, SOD1, PRICKLE2, MSH3,
ZFP36L1, MARCKS, TRIQK, POU2F1, SOX4, CD63, RPL27A, DUSP16, MREG, NHERF1, ADNP, FNDC10, PRR14L, HMGN1, SCD, RPS18, USP15, SEC62, FAM20B, SFPQ, USP48, DSPP, WNK1, FHIT, RPL30,
TSC22D1, ERBB3, SEC61A1, ZNF592, RSL1D1, PMP22, SPTLC2, MKI67, RPL7A, FOXO3, KIAA0232, JARID2, ELF2, HSPB1, TUBA1B, SLCO3A1, RPS11, SRPK1, SGCG, YIPF3, NACA, PTK2, AFG2A, EXOC4, RPLP0,
LAMP2, MAP4, DEK, RABL6, ABL1, ARHGAP21, DDX6, USP7, MGST1, DIAPH1, GDI2, BPTF, SERF2, LY6E, RPS21, MYO5B, NT5C2, EIF3B, RPL38, TAPBP, PLEC, TXNIP, NLK, EIF2AK1, TEAD1,
HSF1, TRIM33, CKAP2, NAV1, RPL29, RPL18, KDM4C, COMMD1, RPL3, RPL6, ADAR, CALM2, RPL8, CCNI, GDE1, TNRC6A, VEZF1, CENPF, SQSTM1, RPL5, SUCO, EEF1B2, YEATS2, PBX1, SLC6A14,
ALG13, RPL12, SLC12A2, PIGT, AHNAK, KRT8, ADIPOR2, SLC38A1, SH3YL1, MBOAT7, SFT2D2, RPSA, RPS8, FOXN3, ZCCHC7, RBM6, NIPBL, GREB1, PIK3CB, RPS2, ENPP1, KHDRBS1, TAGLN2, SETD5, HSP90AB1,
MARCHF7, HNRNPR, LRPPRC, EEIG1, LIMS1, PSMD6, GLCCI1, CANX, HSPA5, CENPE, CRYBG1, ADCY9, USP24, GPHN, AFG1L, CSDE1, ACTG1, GALNT15, SQLE, KRABD5, KMT5B, SHISA9, GLRA3, SLC7A2, H1-10,
ARPP19, PCSK6, LSG1, HUWE1, IGFBP5, HIF1A, TM7SF3, PTMA, HADHA, KDM5B, CLDN4, B4GALT1, SASH1, MRPL43, SMARCC1, CWC27, NAA50, KDM1A, MLEC, ABHD2, PSMA7, NUP214, AGPAT3, NQO1, HDAC8,
HERC1, PRR11, CLASP1, ARPC2, FNDC3B, SET, PRKCI, ESR1, FOXP1, CELF1, HDLBP, NOP58, FXYD3, MTIF2, CLU, MSI2, RTF2, SMARCA4, RPS17, WWC2, RPS6, ARHGAP11B, ARID5B, RPLP2, PATJ,
CAPZB, PITRM1, PDIA6, USP6NL, SRGAP1, ARID4B, ARL6IP1, RDX, NUDT3, TMBIM6, CTTNBP2NL, RBM3, UBE2Z, MTDH, MAP3K20, TUBB, ZNF217, CBX6, MRPL13, RAB7A, DCAF1, PRKCE, SYTL2, PLCB1, BAZ1B,
PTPRK, CLTB, CST3, RSL24D1, AKAP11, MLLT10, NUP210L, GNPDA1, RPL23, IKZF2, RIGI, UBL4A, LETMD1, RPL28, TFF3, NUDCD1, KTN1, SLC9A2, CXXC5, PHKB, SPNS1, CYB561, NECAB1, MUC1, AHCYL2,
CELSR2, LMX1B, DST, RPS12, VPS72, MAGI3, HCFC1, NCOR1, PRLR, RPS20, FUBP3, SLC4A7, RBM47, RARS1, EIF4G3, ERMP1, CDC42BPB, PSMA3, FAR1, CNNM2, VAMP8, IER5L, KIAA0586, DNAAF5, IBTK,
MRTFB, TRIM56, N4BP3, PCM1, IARS1, RPLP1, PTPRF, STRBP, ELP4, PFDN4, EPB41L5, SMG7, LARP1, EIF4B, INTS7, DYNC1H1, GTF2IRD1, SNRPE, APBB2, DHX29, YME1L1, SNX29, TMCC1, IVNS1ABP, CALR,
USP8, SETX, HRNR, RPL37A, PCBP2, RAP1A, ARHGEF3, MAML3, TAOK1, PIP5K1A, ZMYND8, MT2A, PKNOX1, TUG1, GMPS, KIF2A, TOPBP1, LTBP3, RUVBL2, CTSD, FAM174B, NOL10, PLOD2, TCF12, R3HDM2,
RBM25, NLN, CKAP5, EEF1A1, SMG1, NCOA3, IPO7, CTCF, GTF3C2, CCNK, TBC1D9, UTP20, HNRNPAB, UBA52, EIF2AK2, TOR1AIP2, RC3H1, KATNIP, REST, RPL15, UQCRH, RPL35A, GRINA, ASAP1, PBRM1,
ZC3H3, GAPDH, YIPF4, PI4KB, CCNYL1, PPP4R3B, SACK1B, AMZ1, ESRP1, ATP9A, NRP1, CERT1, MMS22L, ASPM, TNPO3, NCKAP1, SH3KBP1, CEP290, TPT1, RPL7, MIPOL1, TCF3, CLTC, MAVS, PCYT1A,
LGALS3, STAT1, EXOC1, SREBF2, DCAF7, CAPRIN1, NPM1, RPS15, METTL16, ANAPC16, OGFOD3, FUCA2, MBNL1, MYO5C, TMEM87B, UBE2D2, ZKSCAN1, RPS3, CTNND2, SKIL, UVRAG, WSB1, TTC39A, CUTA, ATP6V1G1,
SAE1, RERE, POLA2, DNAJC5, CKAP4, GSE1, GLO1, CD164, CIP2A, RPL23A, PI4KA, OSTM1, TKT, GOLGB1, ZFAND3, CHD4, COX7A2, VANGL1, NT5DC1, DYNLL2, FNBP1, MCCC2, PPP1R10, PLEKHB2, UFC1

Down-regulated or lower (498):
ABCB9, ABI2, ACACA, ACAP3, ACTN4, ADAM10, ADAM17, ADAMTS19, ADCK1, ADCY1, ADGRA3, AFF4, AGAP1, AGO3, AGPAT2, AHCTF1, AK1, AK8, AKAP8L, AKAP9, AKIRIN1, ANK3, ANKIB1, ANKRD17, ANLN,
ANXA2, APLP2, APOD, APPBP2, ARHGAP1, ARHGAP10, ARHGAP35, ARHGEF11, ARHGEF12, ARID1B, ARL15, ARPC3, ASCC3, ASH1L, ASXL1, ATAD2, ATF5, ATIC, ATL3, ATP1A4, ATP1B1, ATP2B4, ATP6V0E1, ATP8A2, ATRAID,
ATRN, ATRNL1, ATRX, ATXN1, BAZ1A, BCAS3, BCKDHB, BCL9L, BICDL1, BIRC6, BMPR2, BRD2, BRIP1, BTAF1, CACNA1C, CADM1, CADPS2, CALCR, CAP1, CAPZA2, CCAR1, CCNB1IP1, CCNF, CCSER1, CD59,
CDC27, CDH18, CDK6, CELSR1, CEMIP2, CEP112, CERS6, CFAP44, CHCHD2, CHD6, CHD8, CHD9, CLIC4, CLIP1, CLSTN1, CMIP, CNKSR3, COPB2, COPE, COX6C, CSE1L, CSRP1, CSTF3, CSTPP1, CTSA,
CUX1, CYBA, DAAM1, DAZAP2, DCAF10, DCDC2, DCPH1, DDAH1, DDB2, DENR, DESI2, DIO2, DLC1, DLGAP4, DMTF1, DNAAF9, DNM2, DNMBP, DOCK1, DPM1, DPY30, DPYD, DSCAM, DTNA, DTNB,
DYNC2I2, EAPP, ECHS1, EIF2S2, ELK4, ELOB, ELOF1, EMCN, EPHA6, ERBB4, ETF1, EVL, EZH2, EZR, FAM193B, FAM234B, FANCA, FASN, FBP1, FBXO21, FBXO28, FBXO34, FBXW7, FERMT2, FKBP3,
FKBP4, FMN1, FNBP4, FRMD5, GALNT2, GATA3, GFRA1, GIGYF2, GLCE, GLI3, GNA14, GNAQ, GOLPH3, GPC6, GPR137C, GPRC5A, GPSM2, GRB2, GREB1L, GRID1, GSTK1, H2AZ2, H3-3B, HDHD3, HERC4,
HIVEP3, HMCN1, HNRNPC, HNRNPD, HS3ST3A1, HS6ST3, HSDL2, HSPA4, IDH2, IDI1, IFI6, IGF1R, ILF3, ILKAP, INTS6, INTS8, INVS, IQGAP1, ITPKC, ITPR2, KANSL1, KCMF1, KCNK1, KCNMA1, KDM2A,
KDM6A, KHDC1, KIAA1549, KIF13A, KPNA1, KRCC1, LAPTM4B, LCLAT1, LCORL, LDAH, LDLRAD4, LGALS3BP, LMBR1, LMNA, LONRF2, LPGAT1, LRBA, LRIF1, LRIG1, LRP10, LUC7L3, MACROD2, MACROH2A1, MALRD1, MAP2K5,
MAP3K3, MAP4K5, MAPK8, MAPKBP1, MARK3, MBD5, MCCC1, MCM4, MCM7, MDM2, MECP2, MED27, MEF2A, METAP2, MGAT5, MGMT, MIDEAS, MISP, MON2, MORC2, MPRIP, MROH1, MRTFA, MTHFD1, MTSS1,
MUC16, MUSK, MYH14, MYH9, MYL6, MYO16, MYO1B, MYOF, NAALADL2, NADSYN1, NASP, NCAPG2, NDC1, NDUFAF6, NDUFS5, NELFE, NEMF, NGLY1, NHS, NMD3, NPAS3, NPDC1, NPEPPS, NPLOC4, NPNT,
NR2F2, NR3C1, NR6A1, NRCAM, NRDC, NRG3, NRIP1, NSD2, NUDC, NUDCD3, NUMB, NUP205, NUP98, OGDH, OST4, PACS1, PACSIN2, PAFAH1B1, PARD3, PARK7, PCBP3, PCNT, PCNX1, PCSK1N, PDLIM5,
PDZRN3, PER2, PGM2L1, PGR, PHLDA3, PIAS1, PICALM, PIK3C2A, PKP4, PLXDC2, PMEPA1, POGZ, POLE, POLE2, POLR2A, POLR2J3, PPDPF, PPFIBP1, PPM1D, PPM1H, PPP1R12A, PPP1R13B, PPP3CA, PPP6R3, PRCC,
PRDM4, PRDX2, PRDX5, PRKAR1B, PRKDC, PRPF40A, PRPF8, PRRC2B, PRSS23, PSD3, PSMA5, PTEN, PUM1, PXMP2, QKI, RAB15, RAB31, RAB6A, RABEP1, RAD51C, RALY, RANBP17, RANGAP1, RARG, RARS2,
RASSF8, RBL2, RBM4, RBPMS, RCOR1, RFC2, RFX7, RGS6, RNF149, RNF169, RNF216, RNGTT, RPN1, RPS6KB1, RSRC1, RTN4, RTN4RL1, RUNX1, SCAF11, SCAF8, SCUBE2, SCYL2, SDCCAG8, SDK1, SELENOI,
SEMA3C, SERBP1, SERPINA3, SGMS1, SIAH2, SIPA1L1, SLC24A3, SLC25A29, SLC25A43, SLC2A10, SLC2A13, SLC38A10, SLC39A6, SLC39A9, SLC4A10, SLC7A1, SLC7A5, SMARCA5, SMG6, SMURF2, SMYD3, SNRPA1, SNRPD2, SNX1, SNX5,
SOS1, SPC25, SPG11, SPPL2A, SPPL3, SPTAN1, SPTSSB, SRP72, SRPK2, SRSF4, STARD10, STARD13, STK24, STX8, SUCLG2, SULF2, SUMF1, SYCP2, SYNE2, SYT1, TAC4, TAF2, TAF4, TAOK3, TBC1D12,
TBCK, TCF7L2, TENM3, TFF1, THEM4, THEM6, THSD4, TLK2, TM9SF4, TMEM135, TMEM164, TMEM205, TMEM64, TMF1, TMTC2, TOM1L2, TPM4, TRA2A, TRAPPC9, TRERF1, TRIM37, TRIM44, TRPS1, TRRAP, TSG101,
TTF2, TTLL10, UBA2, UBAC2, UBAP1, UBAP2, UBE2D3, UBE2E1, UBE2G2, UBE2L3, UBN1, UBXN7, UGGT1, UNC45A, UPF1, USP34, USP37, UST, VCL, VCP, VKORC1L1, VMP1, VPS35, VPS41, VPS53,
VRK3, WDFY2, WDHD1, WDPCP, WDR4, WDR89, WIPF1, XRCC1, YARS1, YWHAE, YWHAZ, ZBTB1, ZBTB35, ZFHX3, ZFYVE28, ZMYM2, ZNF277, ZNF487, ZNF516, ZNF638, ZNF644, ZNF75D, ZXDC
